Set: Acipimox
Species: Homo sapiens
Database: Enrichr library LINCS L1000 Chem Pert Consensus Sigs
Set type: genes differentially expressed after treatment with a drug or compound
Resource: https://maayanlab.cloud/sigcom-lincs/#/Download

Up-regulated or higher (245):
CD38, TRIB2, ALDOA, SNRPB, GALNT1, FN1, ZWINT, ABLIM1, ATP9A, CMTM6, MACF1, ERAP1, ITPKB, TYMS, ACP5, ESR1, LRIG1, EFNB2, CIAO3, ATP6AP2, BNC2, COPS7A, CXCL10, TUBG1, MCM5,
NBL1, TLE4, SIDT2, CHST1, HES1, NF2, RCN2, IL20RA, IGSF3, PHACTR2, PFKFB3, FOXG1, FOLR1, MTHFD1, OXA1L, PLEKHB1, S100A12, TNFRSF21, MAN2A1, PLEKHM1, SCO2, DIPK1A, CNPY3, LYPLA1, BAD,
MICALL1, BAMBI, LOXL2, SMAD1, LRBA, PCK1, ACKR3, SH3BGRL, GSTA1, KLK10, ZEB1, MET, IARS2, EPHX3, ZBTB38, SLC7A5, RGS13, LAMB3, SPON1, ANPEP, COLEC12, CD79B, PNOC, ST6GALNAC5, KCNJ2,
LYPD1, FEN1, TUBB4B, SPIB, TNFSF4, CUL4B, CAV1, CXCR5, SERPIND1, MAP4K4, ROBO1, RBM23, NAB1, CHI3L1, HNRNPH2, TUBB, PGK1, DNAJB6, BCHE, NR1H2, PPIF, MAFB, GNAS, HMGCS2, AMBP,
PLAT, FGFR3, CTSL, PMEL, SOCS1, FKBP1A, MGRN1, CTSB, PDGFC, ARFIP1, CA2, FZD5, CCL4, P3H2, IL1RN, IFRD2, SERPINA6, PLXND1, MAGEA6, DPYSL3, SLC25A14, RELB, STAT3, KIF4A, MAF,
SMAD7, RGCC, PRKCH, AHSG, SKAP2, SELENOP, MAMLD1, ACTN1, RGL1, TNS3, EPHB2, RNF167, EPHA4, GZMB, TRPM4, ADGRG6, NUAK1, NAV2, GBP1, ARPC1A, GPNMB, UGT2B28, TCIM, FAM114A1, MSLN,
APOC3, APOA2, LMAN2, MBTPS1, CLGN, TBL1X, IDH1, MAGEA3, GADD45G, CCNB1, MX2, PODXL, GJA1, EMP2, CHST2, PAEP, VDAC1, PRDX4, GNG11, INHBB, LAP3, E2F2, POU2AF1, STC2, IDO1,
TSPAN5, MPDU1, MUC16, AR, CD200, SRP9, IRF1, PON3, ARG1, CXCL9, KDELR3, AFP, PEA15, C2, MTMR1, UBL3, AADAC, FOXF1, WWC3, NEDD4L, TMPRSS2, MLPH, ANOS1, FMO5, SGK1,
CYP4B1, ATP8A1, TACC3, NKX2-1, PCNA, ENC1, APOB, HNMT, RUBCNL, RAI2, EPYC, KLK12, LAMA3, CPS1, TGFBI, ELOVL5, SH3BP4, APOA1, PLA2G7, RNF6, ALDH3B2, MN1, RFTN1, MPPED2, EGLN3,
MARCKS, DNAJA3, CCDC86, KLK11, VOPP1, TMEM165, SERPINA1, IFI16, SLC37A4, OSBPL10, ARNT2, NSG1, LYST, ACTB, MCM3, AMIGO2, TOP1, ARPC4, CKAP4, SFTPD

Down-regulated or lower (244):
ABCC3, ABCC5, ACAT1, ACKR1, ACTA2, ACYP2, ADD3, ADGRG2, ADPRM, AGTPBP1, AKAP12, ALDH1A1, ANK2, ANXA4, AOX1, APOD, ARHGAP15, ARHGEF6, ASPN, ASS1, ASXL2, ATP1A2, ATP8B4, BEX1, BID,
BIN1, BIRC3, BPHL, BSG, BTG1, C2CD2, C7, CALB1, CAMK2N1, CAPN2, CAPN6, CARMIL1, CD44, CDKN1B, CES1, CFD, CHD1, CHEK1, CHGB, CHPT1, CLEC11A, CLEC3B, COCH, COG5, COL14A1,
COL15A1, COL2A1, COLGALT2, CPA3, CPVL, CRIP1, CRYAB, CSRP2, CST1, CSTB, CXCL1, CXCL14, CXCL5, CYP1B1, CYTIP, CYTL1, DAXX, DCLK1, DCN, DDHD2, DDIT3, DEGS1, DHRS2, DIXDC1, DKK1,
DLD, DNAJC6, DNM1L, DSP, DZIP1, EAF2, EEF1A2, EFHD1, EIF5, F13A1, FAM117A, FAR2, FCER1A, FCGR2B, FGF13, FGF9, FGFR4, FLI1, FOXJ3, FUBP1, GATA2, GATAD1, GNAI1, GNAQ, GOLGA8A,
GOLGA8H, GPX2, GPX4, GRB7, HDAC9, HDC, HMGCS1, HMGN5, HOXB6, HOXC6, HSPA12A, HSPA8, HSPB8, IFI27, IFITM1, IGFBP6, IQCK, ITGBL1, ITM2A, JAM2, JARID2, JPT1, JUND, KBTBD11, KLF6,
LAMA2, LAMP5, LBP, LCN2, LCP2, LGALS1, LRRN3, LTF, MAOB, MAP1B, MCAM, MEAF6, MEF2C, METRN, MGP, MGST3, MMP3, MMP7, MSANTD2, MTF2, MYCN, NAE1, NEFM, NELL2, NFYB,
NHERF1, NID1, NID2, NME4, NPTX2, NPY1R, NRN1, NTS, OGA, OLA1, OLFML1, OPLAH, OPN3, PAPSS2, PCCA, PCSK5, PDZD8, PENK, PFKL, PGAP3, PI3, PIGP, PIP5K1B, PKP2, PLSCR3,
POLR2I, POLR2L, POMZP3, POSTN, PREPL, PROM1, PSAT1, PTGER4, PTHLH, PYCARD, QPRT, R3HDM2, RAC2, RARRES1, RASA4, RBBP4, RBP1, RET, RGS10, RHEB, RHOB, RPL36, S100A7, S100A8, SAP30,
SCGB2A2, SEC62, SERPINA3, SGPP1, SH3YL1, SIRT3, SIX2, SLC12A2, SLC15A2, SLC27A2, SLC5A6, SLC67A1, SNAP25, SNED1, SORBS1, SORD, SPEN, SPP1, STK39, STMN2, SYBU, SYT1, TFCP2, TGFBR3, THBS2,
TIMM9, TLR4, TM9SF3, TMEM135, TRAPPC3, TSPAN1, TSPAN8, TUBA1A, TUBB2B, TXNIP, UCHL1, UTP11, VAMP1, WFDC1, YAF2, YPEL5, ZDHHC11, ZFP36L2, ZNF165
